# BRD-A18725729_2-[(chloroacetyl)(4-chlorophenyl)amino]-N-cyclohexyl-2-(4-methoxyphenyl)acetamide_HEPG2_6.0_h_10.0_um

Organism: Homo sapiens
Source: Harmonizome dataset LINCS L1000 CMAP Signatures of Differentially Expressed Genes for Small Molecules
Set type: small molecule perturbation
Association: gene-small molecule associations by differential expression of gene following small molecule perturbation
Measurement: gene expression by L1000 assay

Increased expression (117):
1060P11.3 ACKR3 ADM AEBP1 ARL4C ARMCX1 ATF3 BEX4 BHLHE41 BTG2 C1QA C1QB C2CD2 CADM1 CASP1 CAST CAV1 CAV2 CBS CCL2 CD163 CD9 CD93 CDC42BPA CHAC1
CHI3L1 CLEC2B CLEC7A CXCL11 DDIT3 DDIT4 DIPK1A DKK3 DOK5 DUSP1 DYRK3 EML1 EPAS1 EVI2A FGFR2 FILIP1L FUT1 GAS6 GATA6 GPNMB GPR37 GREM1 GULP1 H1-2 H2AC6
H2BC21 H2BC5 HBP1 HLA-DQA1 HLA-DQB1 HMOX1 HOXD1 HSPA1A HSPA6 IDO1 IER5 IFI16 IFRD1 IGF1R IGHM INSM1 JUN KLHL24 LY96 MAFB MAGI2 MAST4 MEIS2 MME MMP10
NDRG1 NEB NRCAM PAPSS2 PCSK1 PDPN PDZD2 PECAM1 PLAU PLEKHO1 PLVAP PRKCI PRUNE2 PSMD2 PTN PTPRC RGCC RNASE1 RND3 RPS6KA2 SEC14L1 SFRP4 SLC7A7 SLCO3A1 SNAI2
SOCS2 SPATA7 ST18 ST6GALNAC5 STON1 THBS1 TNFSF4 TRD TRDV3 TREM2 TRIM36 TWIST1 UPP1 VEGFA WARS1 XIST ZFPM2

Decreased expression (97):
- TFF3 (trefoil factor 3)
- CTSH (cathepsin H)
- IER3 (immediate early response 3)
- APLP2 (amyloid beta precursor like protein 2)
- SERPINA3 (serpin family A member 3)
- MGAT2 (alpha-1,6-mannosyl-glycoprotein 2-beta-N-acetylglucosaminyltransferase)
- TLR4 (toll like receptor 4)
- PNP (purine nucleoside phosphorylase)
- CST3 (cystatin C)
- NAT1 (N-acetyltransferase 1)
- IGFBP4 (insulin like growth factor binding protein 4)
- SRSF6 (serine and arginine rich splicing factor 6)
- SLC39A6 (solute carrier family 39 member 6)
- NRIP1 (nuclear receptor interacting protein 1)
- CLU (clusterin)
- TCN1 (transcobalamin 1)
- JPT1 (Jupiter microtubule associated homolog 1)
- SFRP1 (secreted frizzled related protein 1)
- TRAM2 (translocation associated membrane protein 2)
- SORD (sorbitol dehydrogenase)
- NR2F2 (nuclear receptor subfamily 2 group F member 2)
- AMD1 (adenosylmethionine decarboxylase 1)
- PRKCA (protein kinase C alpha)
- MPC1 (mitochondrial pyruvate carrier 1)
- SORBS2 (sorbin and SH3 domain containing 2)
- CPS1 (carbamoyl-phosphate synthase 1)
- TACC3 (transforming acidic coiled-coil containing protein 3)
- TESC (tescalcin)
- KIF20A (kinesin family member 20A)
- GRB14 (growth factor receptor bound protein 14)
- UBE2N (ubiquitin conjugating enzyme E2 N)
- CEBPA (CCAAT enhancer binding protein alpha)
- TBC1D4 (TBC1 domain family member 4)
- DUSP6 (dual specificity phosphatase 6)
- IGFBP1 (insulin like growth factor binding protein 1)
- CCND1 (cyclin D1)
- PPIF (peptidylprolyl isomerase F)
- PROM1 (prominin 1)
- PXMP2 (peroxisomal membrane protein 2)
- PDHB (pyruvate dehydrogenase E1 subunit beta)
- MAMLD1 (mastermind like domain containing 1)
- ADO (2-aminoethanethiol dioxygenase)
- GRIA2 (glutamate ionotropic receptor AMPA type subunit 2)
- SEC23IP (SEC23 interacting protein)
- CDH2 (cadherin 2)
- COL9A3 (collagen type IX alpha 3 chain)
- ACTN1 (actinin alpha 1)
- PRKCZ (protein kinase C zeta)
- TGM2 (transglutaminase 2)
- CHERP (calcium homeostasis endoplasmic reticulum protein)
- QDPR (quinoid dihydropteridine reductase)
- RPS6KA1 (ribosomal protein S6 kinase A1)
- CRLF1 (cytokine receptor like factor 1)
- SLC17A9 (solute carrier family 17 member 9)
- NREP (neuronal regeneration related protein)
- PAFAH1B3 (platelet activating factor acetylhydrolase 1b catalytic subunit 3)
- PSME3 (proteasome activator subunit 3)
- LRBA (LPS responsive beige-like anchor protein)
- NME4 (NME/NM23 nucleoside diphosphate kinase 4)
- PTGDS (prostaglandin D2 synthase)
- SLC27A2 (solute carrier family 27 member 2)
- PLAC8 (placenta associated 8)
- ACSL5 (acyl-CoA synthetase long chain family member 5)
- INPP5A (inositol polyphosphate-5-phosphatase A)
- ARL6IP1 (ARL6 interacting reticulophagy regulator 1)
- ARF4 (ARF GTPase 4)
- DKK1 (dickkopf Wnt signaling pathway inhibitor 1)
- SLPI (secretory leukocyte peptidase inhibitor)
- CHPT1 (choline phosphotransferase 1)
- ALDH18A1 (aldehyde dehydrogenase 18 family member A1)
- MARCKSL1 (MARCKS like 1)
- ARL6IP5 (ARF like GTPase 6 interacting protein 5)
- GCH1 (GTP cyclohydrolase 1)
- GMDS (GDP-mannose 4,6-dehydratase)
- SHQ1 (SHQ1, H/ACA ribonucleoprotein assembly factor)
- MYCBP (MYC binding protein)
- AGT (angiotensinogen)
- TRAPPC4 (trafficking protein particle complex subunit 4)
- CDC25A (cell division cycle 25A)
- CMTM6 (CKLF like MARVEL transmembrane domain containing 6)
- TOP2A (DNA topoisomerase II alpha)
- SLC25A15 (solute carrier family 25 member 15)
- TFF1 (trefoil factor 1)
- CYP1B1 (cytochrome P450 family 1 subfamily B member 1)
- BASP1 (brain abundant membrane attached signal protein 1)
- LAMC1 (laminin subunit gamma 1)
- ERLIN1 (ER lipid raft associated 1)
- TEX10 (testis expressed 10)
- SLC5A6 (solute carrier family 5 member 6)
- FUCA1 (alpha-L-fucosidase 1)
- CRIP1 (cysteine rich protein 1)
- RAP1GDS1 (Rap1 GTPase-GDP dissociation stimulator 1)
- GSTM3 (glutathione S-transferase mu 3)
- NUP98 (nucleoporin 98 and 96 precursor)
- PIP4K2B (phosphatidylinositol-5-phosphate 4-kinase type 2 beta)
- SIAH2 (siah E3 ubiquitin protein ligase 2)
- EIF4E (eukaryotic translation initiation factor 4E)
